Set: Thap11F80L Cobalamin Disorder-Associated Thap11 GSE138207 1
Species: Homo sapiens
Database: Enrichr library RNAseq Automatic GEO Signatures Human
Study: GSE138207
Set type: genes differentially expressed between conditions of a GEO RNA-seq study

Up-regulated or higher (250):
BEX4, ELF4, STK26, DNAH17, ZNF275, TMEM185A, EMD, RND2, XRRA1, ACSL4, SAMD9, ARMCX6, ZNF583, HECTD2, ZSCAN20, MEX3A, ATP11C, HTATSF1, NUP62CL, ALG13, DNAJC22, ADGRA3, ZNF426, ALG14, SLC22A3,
EPHA3, ZNF530, ZNF473, NXT2, FMR1, HAS2, CEP97, SNX27, CUL4B, TSPAN6, TMLHE, GABRQ, RNF128, GDI1, ZNF559, ZNF75D, KLHL13, ZNF436, PAFAH2, USP44, MAMLD1, ZNF286A, THOC2, CPXM1, MACROD2,
ZNF274, BEX2, BRCC3, ATG4A, PCDH17, CENPI, MPP1, ARMCX3, NHSL2, ZNF565, VBP1, FHL1, ZNF91, OCRL, LAMP2, GRK4, EPM2AIP1, BMF, RP11-548K23.11, STXBP5L, POLK, RAB29, HMGB3, ZNF567, NAP1L3,
PGRMC1, GPCPD1, ZNF605, ATP6AP1, LMO7, LGI2, ZNF891, SUMO3, ZNF417, CHTOP, ZNF532, UBXN8, DTX4, NSD3, HTRA2, ZNF329, ZNF185, NKRF, INTS6L, TMEM164, CPS1, INPP5D, FGF13, TFRC, NTAN1,
ZNF280C, GABRA3, RP11-722G7.1, SALL3, IDS, ADCYAP1R1, RP11-212D19.4, NMNAT2, PSMD10, CCN2, ISCA1, SLC9A6, IFIT1, SLC7A11, RAB3C, MEOX2, ATL3, ZNF625, CTD-3214H19.4, ZNF100, TCEAL1, GPC3, MORF4L2, PCDH19, CDC26,
VAMP7, NDUFA1, FAAH2, ZBTB32, PHKA1P1, GPBP1L1, CYB5D1, SMARCA1, ZNF649, CRABP2, STAT6, PLXNA3, ADAM21, DOCK11, GPR50, TRO, SFRP1, AMMECR1, SLC25A14, MTMR1, ZNF8, ZNF230, HNRNPH2, AC255093.2, ZNF461,
ZNF420, DOC2B, ENSAP2, SERPINF1, PRPS1, BNC1, ZNF502, UPK3BL1, ENOX2, PHF6, ZNF260, UTP14A, ZNF37A, AR, QPRT, FUNDC2, EFNA1, SWT1, RNF180, MECP2, ZNF549, SSX2B, STEEP1, LRRN1, HIPK3,
TMEM147, MOSPD1, TCEAL9, TTC33, ERO1B, ZFX, MZF1, ZDHHC9, TCEANC2, ZNF211, UBE2A, ZNF416, IL13RA1, ZFP28, ZFYVE9, NDUFB2, STAG2, RADX, RAB9B, RPL36A, LYSMD1, SLC39A10, RGS3, MORC4, GHR,
CYP7B1, ZNF724, ZNF256, ZNF660, SHLD2, ARRDC3, PRORP, CASQ1, LONRF3, MDGA2, MAP1A, PHF23, CTD-3092A11.3, INTS9, MGAM, FHIT, RABL3, LSAMP, ZNF449, SYT13, ZNF22, ZIC3, ARL6IP1, CALCOCO1, TNFRSF10D,
ZBTB33, CHRAC1, VMA21, DERL1, MYRIP, SLC25A43, TMT1A, PNMA8A, ZNF84, NLRP11, RP11-512M8.5, FAM111B, MSH4, AFF2, DYRK1A, ZNF841, CDR1, CCNYL2, ZNF263, TRMT10A, ATP6AP1L, TTC41P, TRIM71, BEX3, ZNF418

Down-regulated or lower (250):
CPOX, RP11-432M8.12, NUDT12, RIOX1, PRSS3, INF2, PLEK2, H4C13, RPL13, GFRA1, PEX26, OXCT1, SELENOP, MACROH2A2, PLXNA2, H2AC15, ZNF28, ITGA8, RBBP9, ZNF33A, SCN2A, SLC7A6, WARS1, NEFM, H4C14,
ACTN1, SNAPIN, TANGO6, RP11-497H16.5, C14orf132, KLC1, H1-3, CALCB, GCSH, ALDH6A1, RANBP1, H2BC15, UBE2D1, EIF2B2, SNX14, SNTB2, CALHM6, GSTM3P1, PRKCB, BTBD6, EIF2S1, ZNF711, GCNT1, VPS4A, MRPL19,
CA2, DUSP1, OGFOD1, PRMT7, ASF1B, CPSF1P1, GATM, H2BC6, CCDC22, VPS9D1, BBS2, NUDT21, PEMT, TDP1, MTHFSD, DBNDD1, SORBS2, H4C16, ZBTB8B, RDH11, JCAD, H2AC18, MAOA, COA3, ZNF141,
TAF7L, PRPS2, PCNX1, NAT2, DESI1, NWD2, SLC1A3, H2BC14, LCP1, PLPP7, YY1, TMED8, DNAH11, PEG10, SPG7, COMT, COL12A1, AP000350.10, SEMA5A, HMGCS1, COG8, BACE1, FGFR1, NIPSNAP1, TCF25,
UBR7, SNW1, BCL2L13, SOX11, TRMT10B, VIM, H2AC21, ZNF334, APRT, PPP2R5C, FKBP10, MUTYH, GGH, MACROD1, CALM1, KBTBD7, DMAC1, ASB13, CCDC18, ALPK3, SYTL5, ZCCHC14, FLRT2, CYB5B, ADAMTS1,
ANXA1, ZNF229, HAND1, BCHE, NEIL1, ZNF233, RP11-432M8.13, SGF29, SPINT2, CDC45, ATG2B, FADS1, MMACHC, TMEM109, KLHL36, LRATD1, BHMT2, H4C6, TMEM256, TTC8, NUP93, EML5, RP11-432M8.8, CHST6, RSPRY1,
NEK9, H3C10, EMC8, SYT3, ZNF276, TMOD2, NPL, CNOT1, MIMS2, MPHOSPH6, CYP1B1, ZNF358, ENKD1, ADAM22, ADCK1, AHSA1, SNX10, GFRA3, GTPBP1, VTI1B, RP11-460G11.2, MON1B, ACE2, TNC, POLR2C,
H2BC9, ZC3H14, AMFR, PDK3, NAE1, ZNF883, RP11-577H5.5, E2F4, BCKDK, H4C1, CPSF2, DNER, PI4KAP1, TSTD1, TC2N, FYCO1, PUS3, MBTPS1, BAG5, COQ9, MRPL54, PALS1, TOP3B, AP1G1, CCPG1,
COG4, SEPTIN8, RPP25L, ZNF32, H2AC14, CLU, H2AC13, RFWD3, TMEM141, SETD3, H3C4, NDUFAF3, ZNF677, DUS2, SOX17, GAN, GPT2, LGMN, ZNF586, TNFRSF11B, SERPINB9, RBBP7, SPTLC2, CHCHD10, ISCA2,
FANCA, NAT1, FSD1, TRIP11, H3C7, AKR7A2, LAMA3, PTGER4, ZNF285, H2BC13, SLC39A9, PTN, DLST, NPC2, CHURC1, SH3BGRL2, PPP4R4, RP1-34B20.21, DHX38, IRF2BPL, ZNF33B, CIAPIN1, PRIM1, SPTB, CDK16
